Gene set: GPR152 knockdown 96h HCC515
Species: Homo sapiens
Database: Enrichr library L1000 Kinase and GPCR Perturbations
Set type: genes differentially expressed after knockdown, knockout, mutation or overexpression of the named gene
Resource: https://clue.io/

Up-regulated or higher (300):
MAB21L4, ATP5MC2, IL36A, FCGR1BP, ACAD10, SNTG2, GRTP1, NTRK3, ITPKC, PSORS1C2, PKD1, OTOR, PFKFB1, PXDN, JAK3, MAP3K19, KRT19P2, TCP11L1, SNX29, ZFR2, ATP1B4, SLC16A10, PIK3C2G, GREB1L, COPA,
PURG, LOC155060, SHROOM2, OR2H2, RRS1, SNRNP25, SLC26A6, ARL4D, TLE6, KDM4D, MRPS12, TADA3, TIMM50, PGAM2, ZIM2, HRAS, RPL3, ADAM12, POLRMT, NRTN, HOXD9, SLC66A2, PRELP, GUCY2C, ADCY8,
SPIDR, MARK1, SUPT5H, TOP3B, DUSP22, DYNC2I1, G3BP1, INPP4B, HROB, PIGO, HLA-E, ALOX12B, NHERF2, OR1F1, RRP12, LOC79015, WFDC8, DACT1, ANKEF1, KCNC4, PFKFB2, TEF, GATA4, ZNF197, RAPGEF1,
S1PR1, PDHA1, TMEM40, ADGB, DNAH9, GHRHR, NAT10, TMEM74B, CEMP1, OPRM1, GBX1, AGRN, MSANTD2, CARD10, NOL6, STRN, KIAA1654, TNFRSF14, LRP1, LINC00597, ZNF536, FGF21, H2AC15, KCNJ9, ZNF512B,
HMG20B, BPY2, SHCBP1L, ST8SIA3, HOXB3, TRPA1, PVT1, DNAJC3, MYG1, NFKBIE, DKFZP434C153, TIA1, REXO4, FSD1, DCAF4, CCN4, CAV3, SLC27A3, SEPTIN2, HSPB7, SARDH, ZSCAN2, JMJD4, KANK3, FBXW12,
RANBP1, BMP5, BTBD7, ZNF556, GCHFR, TRMT61A, MTMR10, METTL25B, PEX19, CCDC28B, SEMA6C, GLP1R, HIRIP3, RPS17, SERPINB9, SERGEF, CEP63, DCHS1, FMO6P, STEAP3, SOCS1, APOBEC3F, TRAIP, HUWE1, G6PC2,
PAM, HIF3A, TBX4, TRPM8, PCYT2, ZBTB7A, THTPA, INSIG1, P2RX3, WARS1, DRAM1, DUT, BMP10, ADAM5, OPRD1, GIMAP6, CTF1, DLAT, CD209, BORCS8, PLA2G2E, CACTIN, HS6ST1, POLD1, CUBN,
ZNF767P, SLC18A3, EPM2A, ARHGEF1, LOC647070, SLIT1, LRP3, PRLH, TREML2, ZNF146, BIRC5, ZFP30, CRIP2, SPDEF, TRPC3, CARD8, ASMT, MOSPD3, BIN2, GPR25, PARM1, RNF5, WDTC1, FAM90A1, MYH7B,
ZNF500, SPTBN4, KLK13, TAF6L, PPP1R10, KLK14, JAG2, ROPN1B, MYH7, DRD4, CDC34, RELA, ZNF419, GDF2, ARHGEF38, ADIPOR2, DIPK2B, PMFBP1, CAV1, GH2, SLC25A13, GREM2, MEAK7, TMEM212, MAPKAPK2,
LSS, LLPH, DMD, NECTIN2, COL4A1, SARS2, ADAMTS13, LMBR1L, DNPEP, DTX2, SLC5A4, SOX15, ARHGEF15, NTN3, GIPR, GRAP2, RASGRP3, PAX3, UGDH, DLEC1, GOLGA2P5, RBP3, FOXE3, CCDC69, GRK1,
SPTB, SEMA4F, CFAP410, PCDHGA3, PIK3CD, ATP2A1, GNL3L, KLHL22, LOC100130741, LOC100287590, COX10, PRAMEF10, GRP, FSHR, IL36R, DESI2, EXOC2, EFS, EML1, CDK8, MTCH2, DBP, VPS9D1, PP14571, GALR3,
TCHH, CNPY4, CNOT6, PGC, GPR173, AIF1, BICDL1, ADAM22, OVGP1, MYBPH, PBX1, KLF12, ZKSCAN3, ARSD, CIDEA, PABPN1, HAUS2, MANF, PUM3, ZNF839, CRH, GSTM4, TP73, SMYD2, ICOSLG

Down-regulated or lower (300):
ZP2 ACOX3 GJB3 MAP3K12 ITGA9 ABHD6 STUB1 EPB41L1 PIK3C2B CD59 CAPRIN1 MICU1 GTF2E1 PFDN6 SLC35F6 IRS4 FNBP4 DCLRE1B NAALAD2 UIMC1 BPTF SLC5A7 ZNF148 ITGA5 GPATCH3
ANXA7 CEACAM5 MNX1 SPTBN2 SLC25A32 ODR4 RECK SEPTIN11 RFX2 H2BC15 GET3 GRIN2C ATG14 ATP6V1H KLF10 SCG2 FAM20B CDX1 OXR1 NFYC SCLY NFX1 ATXN2 TIMM8A CSTF2T
CHRNA6 TFDP2 TNR PSMB7 ZC3H11A APPBP2 NME3 IGSF3 BCAP29 PPCS SGK2 SHMT2 DOLK LAMA5 CLK2 RCC1 PTGER1 KIAA0930 CCNT1 PLD1 ACACA PHKA1 EOLA1 GON4L RPS6
CYP20A1 MR1 MST1R ANGPT4 BCLAF1 SUN1 KIF2A ZNHIT6 TMEM43 COX7A2L PML PLEKHA8P1 RANBP2 FAM120C RUNX2 JMJD1C PCCB ASAP2 PISD SIRAL2 MYO9A KIAA0319L PPP1R11 UBAP2L ZNF263
ADH6 IMPG2 VSIG10 MPRIP SALL1 LAD1 BAG6 MOCOS PIAS3 MPP2 CILK1 NRAS LRRFIP2 INCENP ZDHHC17 CFAP74 MELK VN1R1 SRRM1 CNPY3 ZBED5 SVEP1 DNAI4 SRF LRP4
CRYZL1 RPS7 GPM6B TAF1D FAM106A CDR2 SLC4A7 TDP2 PALB2 AUNIP KIFBP SIK3 RPL37 SCTR UQCRQ SSX2IP RPLP1 CDC25C RNF10 GRSF1 PRPF18 HMGXB3 ATP8B1 KANSL2 ZC4H2
LOC100131510 ERCC5 RPA4 IL17RC VPS33B PTDSS1 SERPINI1 C1orf50 TSN NID2 GORASP1 EVI5 DNAJC17 TAAR5 HSD17B3 DLC1 MADD NAA11 CCDC87 DMXL2 SLC20A1 PACRG PDE8A ZCCHC10 COX17
PKN2 KIAA0894 SBNO2 SPAG1 FUBP3 TH ADAR PPY TMEM255A CLOCK MPPE1 CNOT8 WWP2 PTPRT PHLPP1 CYLC1 PNN ZFP36 DNAJC8 TCP10L3 LINC01565 SP140L CAPN5 SSX5 USP46
DUOX2 TMEM38B CD180 AMH SAR1B APC HCFC1R1 TMEM127 CACNA2D3 KLHL18 RPS27 MEIS1 RAB3GAP1 CUTA NUP107 SDF2 NUS1P3 LINC00328 STX17 NTNG1 ZC3H14 PPARG SLCO4C1 GPR50 ULBP2
LYL1 CCDC7 RARS1 LRRC37BP1 SELENOF IFT57 ME1 GPT NEURL1 ZNF224 PLS1 PLPP3 SRPRB PPP1R3C UBE4A SOCS5 ZNF592 SLC6A6 ATP6V0B STXBP3 GSK3B SPP1 DNMT1 SCARB1 CD3D
PODXL2 UTP14A PSMA7 KIF24 RCL1 NT5E MFSD11 STX18 STAM2 C10orf88 PPM1H COL4A3 BFSP2 NNMT DGKE POLR2G KEAP1 UBE3A SF3B1 CS PAN2 ZNF268 NKRF LEPROT WASHC3
COQ3 CNR1 SDHA TSPAN3 BLZF1 NR2F2 CHRM4 PMEPA1 MID1IP1 DHRS7 IFT122 RNFT2 CEP97 BMP2 NDFIP1 ZFP36L1 GDF11 UGT2B28 KCNE5 CP AZGP1P1 LRP10 SLC6A12 XPO6 KANSL1L
